Increased resistance to bacterial uptake in iBMDM (immortalized bone marrow derived macrophages), Mycobacterium abscessus 5.0 MOI
Mus musculus, BioGRID ORCS

Hit genes are enriched in a population sorted for low Mycobacterium abscessus uptake, suggesting KO of the hit gene prevents uptake|Authors used a combination of gene level p-values and sgRNA level log2fc values to determine hits. The top 100 ranked genes from their results met these thresholds.

Cells: iBMDM (immortalized bone marrow derived macrophages) (macrophage)
Setup: Bacteria Exposure, 4 Hours, Mycobacterium abscessus 5.0 MOI
Phenotype: response to bacteria
Library: Brie (mouse) (CRISPRn, knockout, Cas9)
Format: Pool, phenotype screen
Genes scored: 11702
Analysis: Robust-rank aggregation (RRA)
Hit criterion: Score.1 (Rank) <= 100.0
Study: Gilliland HN (2023), PMID 36794958

Hits (100):
- Itgb2 (integrin beta 2): Rank 1
- Hsbp1 (heat shock factor binding protein 1): Rank 2
- Ugdh (UDP-glucose dehydrogenase): Rank 3
- Il1r1 (interleukin 1 receptor, type I): Rank 4
- Vac14 (Vac14 homolog (S. cerevisiae)): Rank 5
- Elf2 (E74-like factor 2): Rank 6
- Timm50 (translocase of inner mitochondrial membrane 50): Rank 7
- Itgam (integrin alpha M): Rank 8
- Med24 (mediator complex subunit 24): Rank 9
- Sparc (secreted acidic cysteine rich glycoprotein): Rank 10
- B4galt7 (beta-1,4-galactosyltransferase 7): Rank 11
- Acaa1b (acetyl-Coenzyme A acyltransferase 1B): Rank 12
- Naif1 (nuclear apoptosis inducing factor 1): Rank 13
- Tada1 (transcriptional adaptor 1): Rank 14
- Zfp991 (zinc finger protein 991): Rank 15
- Nav1 (neuron navigator 1): Rank 16
- Cenpm (centromere protein M): Rank 17
- Dcp2 (decapping mRNA 2): Rank 18
- Sec63 (SEC63 homolog, protein translocation regulator): Rank 19
- Med28 (mediator complex subunit 28): Rank 20
- Supt20 (SPT20 SAGA complex component): Rank 21
- Cage1 (cancer antigen 1): Rank 22
- Gpi1 (glucose-6-phosphate isomerase 1): Rank 23
- Ppfia3 (protein tyrosine phosphatase, receptor type, f polypeptide (PTPRF), interacting protein (liprin), alpha 3): Rank 24
- Gtf3c3 (general transcription factor IIIC, polypeptide 3): Rank 25
- Prpf3 (pre-mRNA processing factor 3): Rank 26
- B3gat3 (beta-1,3-glucuronyltransferase 3): Rank 27
- Alg10 (ALG10 alpha-1,2-glucosyltransferase): Rank 28
- Ddx17 (DEAD box helicase 17): Rank 29
- Zfp994 (zinc finger protein 994): Rank 30
- Apbb1ip (amyloid beta precursor protein binding family B member 1 interacting protein): Rank 31
- Cant1 (calcium activated nucleotidase 1): Rank 32
- Eif4e3 (eukaryotic translation initiation factor 4E member 3): Rank 33
- Ndufb6 (NADH:ubiquinone oxidoreductase subunit B6): Rank 34
- Med23 (mediator complex subunit 23): Rank 35
- Zfp944 (zinc finger protein 944): Rank 36
- Hmgcl (3-hydroxy-3-methylglutaryl-Coenzyme A lyase): Rank 37
- Manea (mannosidase, endo-alpha): Rank 38
- Csnk1a1 (casein kinase 1, alpha 1): Rank 39
- Rnf10 (ring finger protein 10): Rank 40
- Csta2 (cystatin A family member 2): Rank 41
- Nlrc4 (NLR family, CARD domain containing 4): Rank 42
- Mfn2 (mitofusin 2): Rank 43
- Lrif1 (ligand dependent nuclear receptor interacting factor 1): Rank 44
- Glul (glutamate-ammonia ligase): Rank 45
- Prune2 (prune homolog 2): Rank 46
- Dnai1 (dynein axonemal intermediate chain 1): Rank 47
- Gle1 (GLE1 RNA export mediator): Rank 48
- Bloc1s1 (biogenesis of lysosomal organelles complex-1, subunit 1): Rank 49
- Stk40 (serine/threonine kinase 40): Rank 50
- Tmem33 (transmembrane protein 33): Rank 51
- Sh2b3 (SH2B adaptor protein 3): Rank 52
- Dennd3 (DENN domain containing 3): Rank 53
- Brat1 (BRCA1-associated ATM activator 1): Rank 54
- Pdia3 (protein disulfide isomerase associated 3): Rank 55
- Ccdc77 (coiled-coil domain containing 77): Rank 56
- Aprt (adenine phosphoribosyl transferase): Rank 57
- Dctn2 (dynactin 2): Rank 58
- Vipas39 (VPS33B interacting protein, apical-basolateral polarity regulator, spe-39 homolog): Rank 59
- Ppp3ca (protein phosphatase 3, catalytic subunit, alpha isoform): Rank 60
- Fam20b (FAM20B, glycosaminoglycan xylosylkinase): Rank 61
- Fbxl18 (F-box and leucine-rich repeat protein 18): Rank 62
- Nherf1 (NHERF family PDZ scaffold protein 1): Rank 63
- M6pr (mannose-6-phosphate receptor, cation dependent): Rank 64
- Plekhh3 (pleckstrin homology, MyTH4 and FERM domain containing H3): Rank 65
- Etv6 (ets variant 6): Rank 66
- Stam (signal transducing adaptor molecule (SH3 domain and ITAM motif) 1): Rank 67
- Ctnnbip1 (catenin beta interacting protein 1): Rank 68
- Dnajc9 (DnaJ heat shock protein family (Hsp40) member C9): Rank 69
- Ift172 (intraflagellar transport 172): Rank 70
- Tgif1 (TGFB-induced factor homeobox 1): Rank 71
- Med25 (mediator complex subunit 25): Rank 72
- Med17 (mediator complex subunit 17): Rank 73
- Ccdc127 (coiled-coil domain containing 127): Rank 74
- Inpp1 (inositol polyphosphate-1-phosphatase): Rank 75
- 4930503L19Rik (RIKEN cDNA 4930503L19 gene): Rank 76
- Rac1 (Rac family small GTPase 1): Rank 77
- Acer3 (alkaline ceramidase 3): Rank 78
- Prdx2 (peroxiredoxin 2): Rank 79
- Cyp4f37 (cytochrome P450, family 4, subfamily f, polypeptide 37): Rank 80
- Kbtbd11 (kelch repeat and BTB (POZ) domain containing 11): Rank 81
- Kti12 (KTI12 homolog, chromatin associated): Rank 82
- Coq6 (coenzyme Q6 monooxygenase): Rank 83
- Nup153 (nucleoporin 153): Rank 84
- Tcea2 (transcription elongation factor A (SII), 2): Rank 85
- Tiprl (TIP41, TOR signalling pathway regulator-like (S. cerevisiae)): Rank 86
- Il6st (interleukin 6 signal transducer): Rank 87
- Ankrd26 (ankyrin repeat domain 26): Rank 88
- Zfp810 (zinc finger protein 810): Rank 89
- Dhx34 (DExH-box helicase 34): Rank 90
- Etnk1 (ethanolamine kinase 1): Rank 91
- Zfp442 (zinc finger protein 442): Rank 92
- B3glct (beta-3-glucosyltransferase): Rank 93
- Atxn1l (ataxin 1-like): Rank 94
- Slco4a1 (solute carrier organic anion transporter family, member 4a1): Rank 95
- Mtarc2 (mitochondrial amidoxime reducing component 2): Rank 96
- Snip1 (Smad nuclear interacting protein 1): Rank 97
- Chd2 (chromodomain helicase DNA binding protein 2): Rank 98
- Serpinc1 (serine (or cysteine) peptidase inhibitor, clade C (antithrombin), member 1): Rank 99
- Adam15 (ADAM metallopeptidase domain 15): Rank 100
